Organism: Homo sapiens
Source: Harmonizome dataset Carcinogenome Chemical Perturbation Carcinogenicity Signatures
Set type: small molecule perturbation
Association: gene-small molecule perturbation associations by differential expression of gene following small molecule perturbation
Measurement: gene expression by L1000 assay

Increased expression (35):
LYN, SSBP2, RPP38, LCN2, UBQLN2, CIAO3, GSTZ1, ADGRE5, PPARG, INTS3, SMARCD2, JADE2, MAP7, GPER1, AMDHD2, EPHB2, GATA2, CCNF, ADAT1, SRC, HLA-DRA, CYTH3, LIPG, PEX12, SYNGR2,
DEFA6, PLA2G2D, PLA1A, IKBKE, NSDHL, PARD6A, TNFRSF8, GNA15, RBX1, TMEM51

Decreased expression (32):
OXA1L, LDHD, COG7, MRPS2, ADI1, TRIB3, ZNF586, PPP2R3C, CPSF4, ISOC1, TARBP1, RAI14, ST6GALNAC2, CCNB2, NRIP1, TLE1, RNASE7, PCNA, CAB39, TES, SLC7A5, NMRK1, B4GALT3, MAPK13, DHRS3,
APEH, IFRD2, STAT1, IPO4, ABCG2, FZD10, DNAJB6

Gene set: CRCGN013_HEPG2_24H:L17
emodin 1.25 um perturbation at 24 h in HEPG2 (Carcinogenome)
